# Bisoprolol (hemifumarate)_A498

Organism: Homo sapiens
Source: Harmonizome dataset Tahoe Therapeutics Tahoe 100M Perturbation Atlas
Set type: drug perturbation
Association: gene-drug perturbation associations by differential expression of gene following drug perturbation
Measurement: gene expression by RNA-seq

Bisoprolol (hemifumarate) perturbation in A498 cell line (Tahoe Therapeutics)

Increased expression (100):
CD44 SMAD3 CSF1 NAV2 EXT1 ZFP36L1 FTH1 DCBLD2 MYH9 PLOD2 NRP2 SPARC HLA-B MT2A VCL NRIP1 SEPTIN9 PHLDA1 ITGA3 PAX8 CA12 APOL1 TGM2 LOXL2 IFI6
SLC7A5 CRIM1 IFI16 IFI27 IFI44L ACTN4 HLA-A GPRC5A MYO1E HSP90AA1 MSN SRGAP1 CDCP1 LOC112694756 HDAC9 TPT1 MYADM ICAM1 CXCL8 LENG8 RTN4 CCL2 TIMP2 ABTB2 CMIP
OSMR DOCK5 ECE1 PARP14 OAS3 HLA-C B2M BHLHE40 LOC102724023 SERPINE1 FLNA EGR1 MX1 S100A10 TUBA1B IFIT3 RHBDF2 LY6E HM13 OAS2 FOSL2 NRP1 SORCS2 RRM2 CYB5R3
SAMD4A LGALS3BP P3H2 VEGFA TMSB10 CTSD CYBA MKI67 TNFAIP3 LAMA5 SHC1 UGCG IQCJ-SCHIP1 PALM2AKAP2 ABL2 MCL1 P4HB TM4SF1 TUBA1C MAML2 STAT1 NLGN1 WWOX AXL KIRREL3

Decreased expression (100):
HSPA5, FRMD4A, ZCCHC7, MDM2, SOD2, TTC3, NAMPT, PRRC2C, GFPT1, CANX, BIRC6, ATP13A3, PLK2, GOLGA4, IARS1, EPRS1, FTL, KMT2C, ZFAND3, SLC5A3, ASH1L, GPC6, SPAG9, RPS6KC1, CLTC,
GARS1, SCFD2, SBF2, CLINT1, MTDH, COG5, EHBP1, NR3C1, SDCBP, RALA, CDK13, HSP90B1, PTBP3, MAP3K2, SRPK2, PTMA, COPB1, TNKS, SPDYA, HELZ, LMAN1, LTN1, PABPC1, QKI, UBR5,
NAP1L1, SEC31A, MON2, ARIH1, SF3B1, HNRNPU, ANKRD10, EIF1, COPA, RAB1A, NUFIP2, ARFGEF2, MARCHF6, RAB2A, TRIO, PJA2, GDF15, PPP1R15B, VCAM1, NAP1L4, YWHAZ, RHEB, FN1, KDM4C, BAZ1B,
DST, TAX1BP1, TARS1, PTK2, SUCO, DLG1, EIF3H, ALDH1A1, PRKDC, DYRK1A, MGAT5, LPP, PIK3C2A, AKAP9, PSME4, ARL6IP1, CEP350, FNBP1L, LITAF, HSPD1, HDLBP, TAOK1, SPTBN1, BRWD1, KTN1
